# UTX Muscle satellite cells Knockin GSE69968

Organism: Mus musculus
Source: Enrichr library RNA-Seq Disease Gene and Drug Signatures from GEO
Set type: genes differentially expressed between conditions of a GEO RNA-seq study
Resource: http://www.ncbi.nlm.nih.gov/geo/

Up-regulated or higher (494):
Pum2, Nopchap1, Eno1b, Plod2, Ddx3x, Fbln2, Nucleolin, Fgf21, Il6st, Bzw1, Pgam1, Hspb8, Xirp2, Flnb, Pcdh7, Rpl15-ps6, Fn1, Ywhag, Clasp1, Slc12a2, Cfl1, Ucp2, Csf1, Itgb5, Neurl1a,
Actb, Atf4, Laptm4a, Mtch1, Map7d1, Rpl17, Hnrnpa0, Mef2c, Cbfb, Rhoa, Fkbp10, Mfge8, Casz1, Rplp1, Aars1, Ppfibp1, Ctnna1, Srrm2, Serpine1, Col1a2, Lima1, Pdgfrb, Tuba1a, Acsl3, Arhgap23,
Ahnak2, Fgfr1, Prune2, Wdr26, Cltc, Limch1, Rps3a2, Rpl4, Calu, Pabpc1, Ncoa4-ps, Glo1, Tnc, Zcchc24, Stk17b, Sec24d, Synpo2, Rrbp1, Mgp, Aebp1, Ldlrad3, Rpl9, Luzp1, Eif5, Ipo7,
Hnrnpa1, Eif1, Ryr1, Loxl2, Mcam, Eef1g, Mib1, Eif3a, Hdlbp, Zeb1, Atp1a1, Dlgap4, Tpm3, Rpl8, Mtss1, Hspa9, Rps13-ps1, Reep5, Scn5a, Tpi1, Rap1b, Dip2c, Eif4a1, Mtss2, Rpl34-ps1,
Qki, Ccng1, Sulf1, Eif4g2, Eno1, Pabpc4, Amotl2, Lpp, Dipk2a, Pttg1ip, Sypl1, Hnrnpk, Parva, Hdgf, Ptms, Rpl13, P4hb, Unc5b, Lars1, Dstn, Lrp1, Rps7, Mprip, Rpl3-ps1, Rpl41,
Ftl1, Myl1, Rdx, GM15662, Tln1, Timp3, Bmp1, Iqgap1, Tnnt3, Actn4, Emp1, Top2b, Arf1, Rac1, Spp1, Zdbf2, Vim, Rpl23, Itga3, Ywhae, Ctsl, Rpl7a, Zfp36l1, Map4, Ywhaz,
Sytl2, Itga5, Tns1, Pcbp2, Tsc22d2, Rps24, Hectd1, Actn1, Lasp1, Eprs1, Sema6a, Cnn2, Gm28438, Pmepa1, Morf4l1, Postn, Fxyd6, Pgk1, F2r, Marcks, Naca, Myh9, Caprin1, Ilk, Calr,
Gm15459, Knop1, Eif3c, Actg1, Hspa5, Basp1, Anxa5, Set, Psap, Vegfa, Gnb1, Mdm2, Cep170, Sqstm1, Mapk6, Sf3b1, Col5a2, Arhgdia, Hnrnpf, Myl4, Nrep, Col4a1, Ptprs, Anxa1, Tmsb4x,
Gask1b, Jup, Aff4, Hif1a, Cap1, Copa, Adam19, Ptgs2, Mmp2, Rack1, Usp47, Egr1, Myh7, Vcan, Ankrd11, Sec31a, Chd3, Txndc5, Akap13, Sh3pxd2a, Akap12, Actr3, Gsn, Prkar1a, Pkm,
Srsf3, Capn2, Col5a1, Rps5, Itgb1, Ckap4, Gars1, Midn, Ccnd2, Lamc1, Ppia, Prrc2a, Ext1, Jag1, Plk2, Hnrnpab, Wwtr1, Cald1, Col8a1, Rps6, Anxa2, Pfn1, Myog, Bgn, Rps8,
Kcnq4, Ddb1, Itm2b, Rps4x, Ccni, Serpinf1, Rrm1, Sec61a1, Ahnak, App, Atp5f1a, Pxdn, Zfp568, Col12a1, Ccn2, Jam2, Rps14, Hnrnpa2b1, Rpl7, Dst, Cd200, Csde1, Surf4, Clic4, Atp5f1b,
Atf5, Ptbp1, Tnpo1, Mybbp1a, Hsp90ab1, Nudt4, Rnf11, Ddx17, Gnai2, Dclk1, Myl12a, Mical2, Axl, Pkd2, Naa50, Myadm, Kpna4, Nfat5, Mapk1ip1l, Mid1, Tpt1, Pdlim5, Cd44, H1f2, Zyx,
Myo1c, Tagln, Lmna, Lamb1, Eif4g1, Pcgf3, Col3a1, Ttn, Plxnb2, Ubc, Gadd45a, Psat1, Niban2, Ptma, H3f3b, Hsp90b1, Gdi2, Rps12-ps3, Slc38a2, P4ha1, Tardbp, Son, Furin, Bmpr2, Zfr,
Wasf2, Col6a3, Nid1, Lars2, Hnrnpu, Taok1, Thbs1, Tead4, Dbn1, Hspg2, Kdm6b, Fkbp9, Rpl14, Ltbp1, Eef1a1, Cavin1, Fth1, Pxn, Map4k4, Hnrnpa3, Erbin, Trip12, Igfbp7, Ephb3, Fat1,
Arf4, Ctnnb1, Tubb5, Col15a1, Vcl, Kcnn3, Col6a1, Ubb, Mymk, Rpl10-ps3, Trio, Dpysl3, Peak1, Calm1, Thbs2, Gprc5b, Pafah1b1, Mapkapk2, Ankrd2, H3f3a, Akr1a1, Esyt2, Ccn4, Kpnb1, Tars1,
Ehd2, Fscn1, Mmp14, Slc7a5, Lmod2, Atp2a1, Ctsb, Eif2s2, Rap1gap2, Ubr5, Calm2, Sox11, Gm15500, Pdia3, Loxl1, Cdh11, Rpl18a, Morf4l2, Cacna1s, Sparc, Rps2-ps10, Brd2, Rpl13a, Isyna1, Dgkd,
Msn, Tuba1b, Dync1h1, Col1a1, Gprc5c, Cnn3, Palld, Arpc1b, Lox, Fstl1, Erbb3, Acta1, Rpsa, Prss23, Runx1, Vat1, Rpl6, Pakap, Cdv3, Cdkn1a, Ptprf, Csnk1a1, Flna, Arhgef2, Gm8730,
Erdr1x, Phldb1, Arcn1, Rrad, Arid1a, Iars1, Hmga1b, Btf3, Arl1, Pcolce, Arpc2, Ssr3, Ybx1, Ybx3, Tgfbr2, Pgrmc1, Eef2, Copb2, Gm21092, Abl2, Fbn1, Sptan1, Rpl23a, Tle3, Obscn,
Serpinh1, Ccn1, Cd81, Ldha, Mrc2, Gapdh, Actn3, Spire1, Npm1, Gm10275, Gpi1, Rock2, Slc3a2, Lrrc59, Tpm4, Phldb2, Picalm, Slc7a1, Rpl19, Enah, Klf5, Myh8, Prrc2c, Wdr1, Anp32b,
Kif5b, Col4a2, Eif5a, S100a6, Tm9sf3, Noct, Itgav, Myom2, Mest, Ddx5, Chd4, Prpf8, Serbp1, Fosl2, Mtpn, Nedd4, Kif1b, Nfix, Fst

Down-regulated or lower (497):
2900026A02Rik, 3425401B19Rik, 4833420G17Rik, 6430548M08Rik, Ccdc9b, Aamdc, Abcc9, Ablim1, Ablim3, AC152063, Acadl, Acat1, Acox1, Acp6, Acsl4, Acta2, Actc1, Actn2, Adgrg1, Adi1, Adss1, Aff2, Agl, Ago2, Agpat3,
Ahcy, Ahsa2, Akap11, Akap9, Akr1b1, Akr1b8, Aldoa, Alg1, Amot, Amotl1, Ankrd1, Ankrd10, Ankrd44, Ano5, Anxa11, Arhgap22, Arhgef17, Arl4a, Arl5a, Armcx4, Arpp21, Art1, Asah1, Asb2, Ate1,
Atf6, Atp1a2, Atp2b4, Atp5po, Atp6v0c, Atxn2, B3galt2, BC067074, Bcar1, Bcl7a, Bicd2, Bid, Bin1, Bod1, Btg3, C1galt1, C1qtnf3, Ca3, Cacng6, Cacng7, Camk2d, Cand2, Cap2, Capza1, Casq2,
Castor2, Cavin2, Cbfa2t3, Cbx5, Ccdc141, Ccnd3, Ccny, Cdh15, Cdk5r1, Cdkn1c, Cdon, Cds2, Celf2, Cfl2, Chn1, Chrna1, Chrnb1, Ckb, Cldn12, Clip3, Cnr1, Cpeb4, Creld1, Cryab, Csrp3,
Cst3, Ctnnal1, Ctsd, Cyp51, Cyria, Dab2ip, Dag1, Dbi, Dbndd1, Ddah1, Ddr1, Def8, Dennd2b, Deptor, Des, Dhrs3, Dmpk, Dmwd, Dnajc5, Dnal1, Dock11, Dok7, Dtna, Duxbl1,
Dync1i1, Dynll2, Dysf, Ehbp1l1, Ehd4, Elp6, Emc1, Emc2, Emp2, Entpd4, Ephb2, Epm2aip1, Ergic1, Exosc9, Fam13a, Fam20c, Fam78a, Fam8a1, Fbxl22, Fdft1, Fgf11, Flnc, Flrt1, Fn3k, Fn3krp,
Fndc5, Fry, Fto, Gaa, Galns, Gatm, Gfod1, Gfra1, Gga2, Gja5, Gjd4, Atp6-ps, Hectd4, Mtrnr2l7, Entpd4b, Gm28661, Rps7-ps3, Got2, Gpc4, Gpnmb, Gprasp1, Gpt2, Gpx3, Gpx4, Grb10,
Grina, Gse1, Gyg1, Hacd1, Hcfc1, Hdac11, Hecw2, Heg1, Herc3, Hes6, Hip1, Hipk3, Hivep2, Hjv, Hmga1, Hoxb3, Hrc, Hs6st2, Hsp90aa1, Hspa8, Hspb1, Hspb7, Hsph1, Idi1, Iffo1,
Igf1, Igf2, Igfbp5, Ilkap, Inpp4b, Insig1, Insr, Iqsec1, Iqsec3, Itga7, Itgb1bp2, Itgb6, Itm2a, Jam3, Jpt1, Kansl1l, Kcnb1, Klhdc4, Klhl13, Klhl21, Klhl24, Klhl31, Klhl41, Kremen1, Ksr1,
Laptm4b, Lbx1, Ldb3, Lmf1, Lmnb2, Lmod3, Lpin3, Lrp4, Lrrc17, Lrrn1, Lta4h, Lynx1, Lzts3, Macf1, Mafk, Maged1, Maged2, Magi1, Mamstr, Map2k2, Mapre3, Mark4, Mat2a, Mb, Mef2a,
Megf10, Memo1, Mfap1b, Mfap3l, Mical3, Micall1, Mmp15, Mospd1, Mpdz, Msmo1, Msto1, mt-Atp6, mt-Atp8, mt-Co1, mt-Co2, mt-Co3, mt-Cytb, mt-Nd1, mt-Nd2, mt-Nd3, mt-Nd4, mt-Nd4l, mt-Nd5, mt-Nd6, Mtfr1l,
Mtr, Musk, Mustn1, Mybph, Mycl, Myh1, Myh3, Myl12b, Myl2, Myl6b, Mylk4, Myo18b, Myo7a, Myod1, Myom3, Myzap, Nav2, Ncam1, Ncoa1, Ncoa2, Ncoa4, Ndufa12, Nes, Nexn, Nfic,
Nid2, Nisch, Nmrk2, Npepl1, Npnt, Nuak1, Obsl1, Ogdhl, Ogn, Ola1, Olfm1, Olfml2b, Otud1, P2rx5, Pacs2, Parm1, Patj, Pbxip1, Pcdh9, Pde7a, Pdhb, Pdk4, Pdpk1, Pea15a, Peds1,
Peg10, Peg3, Pgam2, Pgm5, Pik3c2b, Pitx2, Pkia, Pkig, Plaat3, Pld3, Plpp7, Plxna1, Plxna2, Pnma8b, Ppm1f, Ppp1r12b, Ppp1r3a, Prickle1, Prkaca, Prkg1, Prob1, Prr32, Prrc2b, Psmb5, Psmc3,
Psmd8, Ptp4a3, Ptprd, Purb, Pwwp3b, Rab40b, Rab5b, Raph1, Rb1, Rbm24, Reep2, Rgmb, Rgs16, Rilpl1, Rnf187, Rnf217, Rnps1, Rpl15, Rpl15-ps3, Rpl29, Rpl3, Rpl34, Rplp0, Rps13, Rps13-ps2,
Rps15a, Rps2, Rps6ka2, Rps6ka3, Rragd, Rsrp1, Rtn2, Rtn4, Samd4, Satb1, Sel1l3, Sema3d, Sema3e, Serf2, Serinc2, Serinc3, Setd5, Sgcg, Sh3bp4, Sh3glb1, Shisa2, Shroom3, Six1, Skp1, Slc24a3,
Slc35f1, Slc38a1, Slc6a6, Smarcd3, Smyd1, Snap47, Sntb1, Sod1, Sorbs2, Sort1, Spg21, Srgap3, Srl, Srp54a, Srpk3, Srpx2, Sspn, Ssx2ip, St3gal1, St3gal5, St8sia2, Stac3, Stam, Stc2, Stim1,
Stip1, Sugp2, Sun1, Svil, Syne1, Synrg, Tapt1, Tbc1d24, Tbc1d8, Tbcd, Tbx15, Tbx18, Tcap, Tceal5, Tceal7, Tceal9, Tcf4, Tecr, Tenm4, Thop1, Timp2, Tmem129, Tmem184b, Tmem201, Tmem245,
Tmem254, Tmem38a, Tmem47, Tmem64, Tmem65, Tmem72, Tmem9, Tmod1, Tmsb10, Tmx4, Tnik, Tnnc1, Tnnc2, Tnni1, Tnnt1, Tnnt2, Top1, Tpm1, Tpm2, Traf4, Traf7, Trdn, Trim55, Tro,
Tsc2, Tspan14, Tspan9, Tuba4a, Tubb3, Tubb6, Tulp4, Unc45b, Uso1, Usp2, Usp20, Usp40, Vash2, Wfs1, Wnk1, Wnt9a, Wwc1, Zbtb18, Zfp365, Zfp703, Zim1, Zfp106, Zfp346, Zfp697

Study: GSE69968
